Gene set: CPD002 PC3 24H-suloctidil-10.0
Species: Homo sapiens
Database: Enrichr library LINCS L1000 Chem Pert
Set type: genes differentially expressed after treatment with a drug or compound
Resource: https://clue.io/

Up-regulated or higher (40):
- TAF4 (TATA-box binding protein associated factor 4)
- CFAP45 (cilia and flagella associated protein 45)
- ITGA4 (integrin subunit alpha 4)
- CHRDL1 (chordin like 1)
- CEP76 (centrosomal protein 76)
- ARHGEF3 (Rho guanine nucleotide exchange factor 3)
- ADH5 (alcohol dehydrogenase 5 (class III), chi polypeptide)
- ATP6V0C (ATPase H+ transporting V0 subunit c)
- UBE2C (ubiquitin conjugating enzyme E2 C)
- EIF4B (eukaryotic translation initiation factor 4B)
- AKIRIN2-AS1
- ABL1 (ABL proto-oncogene 1, non-receptor tyrosine kinase)
- DNTTIP2 (deoxynucleotidyltransferase terminal interacting protein 2)
- CPD (carboxypeptidase D)
- MARS1 (methionyl-tRNA synthetase 1)
- PTGDR (prostaglandin D2 receptor)
- GNB5 (G protein subunit beta 5)
- DNAJC6 (DnaJ heat shock protein family (Hsp40) member C6)
- LSM14A (LSM14A mRNA processing body assembly factor)
- CBLL1 (Cbl proto-oncogene like 1)
- OLFML2B (olfactomedin like 2B)
- EMC7 (ER membrane protein complex subunit 7)
- HNRNPM (heterogeneous nuclear ribonucleoprotein M)
- PHKB (phosphorylase kinase regulatory subunit beta)
- DTNA (dystrobrevin alpha)
- NEUROG3 (neurogenin 3)
- SGF29 (SAGA complex associated factor 29)
- KIF15 (kinesin family member 15)
- NOTCH1 (notch receptor 1)
- CPSF6 (cleavage and polyadenylation specific factor 6)
- KRAS (KRas proto-oncogene, GTPase)
- APOE (apolipoprotein E)
- PTK2B (protein tyrosine kinase 2 beta)
- AGO2 (argonaute RISC catalytic component 2)
- SORBS3 (sorbin and SH3 domain containing 3)
- CDC14A (cell division cycle 14A)
- SMC1A (structural maintenance of chromosomes 1A)
- LEPR (leptin receptor)
- AAK1 (AP2 associated kinase 1)
- ABCA4 (ATP binding cassette subfamily A member 4)

Down-regulated or lower (30):
RAB11B, IFNA2, AURKA, CSN2, ACSBG1, FKBP1A, CENPS, TMEM109, CTRB2, DOCK6, EYA2, BZW1, COPS8, ABCG1, CAMLG, BSPRY, ITGA2B, SNHG20, ADRA1A, RGS5, DPF2, ASF1A, EPHB2, DLEC1, CCNH,
CEND1, LDAH, PLEKHH3, MTCL1, DDX19A
